# RBM19

Organism: Homo sapiens
Source: CM4AI KOLF21J CRISPRi Gene Perturbation Atlas, Harmonizome

Up-regulated genes (301):
ABCA9, ABCC9, ABHD14B, ABO, ACADVL, ACRBP, ADAM2, ADAMTS18, ADGRE3, ADRA1A, AKAP14, ALDH3B2, ALDOB, ALOXE3, AOC3, AQR, ARID5A, ARMC9, ART3, ASCL2, ATP6V0E1, BAAT, BAG2, BKGD, BMP2,
BOD1L1, BRSK1, BTN2A1, C10orf95, C1orf87, C3orf22, CA7, CA8, CACNA1S, CALB1, CALR3, CATIP, CATSPER4, CATSPERT, CBX4, CBX8, CCDC50, CCSER2, CD22, CD38, CDC16, CDH6, CDHR2, CDPF1, CEBPA,
CELA3B, CFAP141, CFTR, CHTF8, CIMIP3, CINP, CNBD1, CNOT8, CNTNAP3C, COL8A1, CORT, CPB2, CPEB1, CPVL, CRBN, CREB3L4, CTF1, CXCL16, CYP27B1, CYP3A4, DDR2, DDX31, DHDH, DHFR2, DHX9,
DISP2, DKK1, DMBX1, DPEP1, DPPA3, DRC10, DRD4, ECHDC1, EFCAB10, EID3, ELP3, EMILIN1, ENKUR, EPX, ERGIC1, ETNPPL, F13A1, FAM161B, FAM177B, FAM194C, FAM222A, FAM90A11, FBRS, FGF18, FKBP11,
FRMD7, FXYD2, GABRB2, GABRP, GALNT15, GALNT9, GAS1, GOLGA8M, GPR12, GSTM2, H4C11, H4C4, H4C6, HEATR4, HES4, HES7, HIP1, HNRNPL, HPCA, HSD17B1, HSP90B1, HSPB2, HTD2, HUS1B, HYOU1,
IFI27, IL32, INTS10, IRF4, JMJD1C, KATNBL1, KCNA6, KCNK17, KISS1R, KLK4, LAMA3, LAMB2, LAMP5, LCAT, LEF1, LEMD2, LIN7C, LINC02798, LMO1, LMOD1, LOXHD1, LPAR5, LRCH4, LRRC4, LRRTM1,
LRRTM3, LTBP2, LYG2, MANSC4, MAPKAPK3, MBNL2, MCHR1, MCRS1, MFN1, MMP19, MPZL2, MRPL10, MUSTN1, MYADM, NECAB2, NEUROD4, NFKB2, NFS1, NIBAN3, NOTO, NPIPA8, NPM1, NPM3, NR1I3, NRSN2,
NUAK2, NUDT18, NUTM2D, NXPH4, OASL, OLAH, OR2A12, OR2D2, OTOA, PAK2, PANK4, PAX5, PCLAF, PDIA2, PES1, PEX11G, PGBDF, PGM1, PIGV, PITX3, PKM, PLA2G2A, PLEKHN1, PON1, POTEF,
POTEI, PP2D1, PRELP, PRMT2IP, PROM2, PRRT1, PRSS16, PRSS51, PTGFRN, PTH2, PTN, PVALEF, PVR, RANBP3L, RBL1, REN, RIBC1, RIGI, RIT2, RNF39, RPE65, RPL3L, S100A1, S1PR1, SART3,
SCT, SCYL3, SEMA3G, SENP5, SERP1, SERPINA5, SGSM1, SHLD3, SLC10A1, SLC1A6, SLC22A24, SLC28A1, SLC39A10, SLC39A4, SLC46A3, SLC4A1, SLC5A11, SLC5A5, SMIM41, SMURF1, SNAI2, SOFU1, SOWAHB, SOX15, SPACA5,
SPDYE21, SPHK1, SRGAP2C, SRRM5, SSB, STEAP4, STING1, SUSD2, SYCP2, SYT5, SYTL5, TBXA2R, TCF20, TEKT2, TEX11, TGM6, TGM7, TMEM190, TMEM52, TMEM88, TNC, TNFRSF25, TNS4, TOX2, TRAF1,
TRAPPC6B, TRAPPC9, TRIM47, TRPA1, TSGA10IP, TSPYL2, TTLL13, TUBA8, TULP1, UBXN1, UBXN10, URM1, VSX1, VWC2L, WASF1, WIPF1, WWP1, XKR7, ZBTB10, ZC3H3, ZDHHC24, ZNF280D, ZNF586, ZNF597, ZNF763,
ZNF804B
